Set: CTS-1027
Species: Homo sapiens
Database: Enrichr library LINCS L1000 Chem Pert Consensus Sigs
Set type: genes differentially expressed after treatment with a drug or compound
Resource: https://maayanlab.cloud/sigcom-lincs/#/Download

Up-regulated or higher (249):
PNMA8A IRX4 MAF ADIRF HS3ST2 PCOLCE FBXO3 PCLAF LAMA5 ZBTB18 AXL TBXAS1 CDR2L RPL39L CEP170 TGFBI SLC7A8 PTGIS FRZB NNMT HS2ST1 ACSL1 ASPN RAMP1 IMPA2
SOCS5 CDC7 CNDP2 ADARB1 SLC4A2 CLIC5 PTGER3 IL17RB AKR7A2 GAS1 SPRY1 PEX11A SLC20A1 DUSP7 DLD TRAPPC3 BICC1 ADRA2A SRPK2 NAT1 FCHO1 KLK8 IFT57 LPAR1 NOS3
CILP KLK5 GOLT1B STRN3 FAM216A CDKN1C CHSY1 VTCN1 CXCL1 HIC2 PDE2A ITIH5 HAUS3 RTN2 PELI1 MFAP5 ARG2 HOXC6 RECQL CALD1 MOCOS TMPRSS3 RAP1GAP2 WT1 DOCK4
LGALS1 ELAC2 KLK10 SKP2 PDGFRL SACS SCRG1 CD320 PCSK5 THBS4 PCSK6 SERPINE2 TMEM204 SERPINF1 ADAMTS5 DPP4 TMEM126B RBM6 OSBPL8 SIDT2 ARHGAP29 CYP1B1 CAPZA2 IGF1 FST
MEOX1 TTC39A ISYNA1 PTCH1 FUT1 ABCC10 VCAM1 TRPS1 SFRP1 COL15A1 IFIT1 SVEP1 PRSS3 SPON1 TMEM267 GNG11 PLXDC1 LCN2 HEATR1 SLC38A1 DOCK9 DEGS1 COL5A2 CXCL6 HOXC4
MICU2 TXNIP STK17A SLCO3A1 GSTA4 FJX1 MSLN MCOLN1 ISLR PAXIP1 NECTIN3 SLC3A1 FBN2 LRIG1 HAT1 LSM5 TNNT1 SUB1 PDHX XYLT1 THBS1 SNAI2 STIMATE PPP2R3C LSM8
SNCA PTGS1 PROCR NPY1R PLA2G7 OSBPL10 TFF3 SGK1 PDGFRA NMU LY6E TWIST1 RUFY3 NPTX1 REXO2 CAVIN3 TSPAN4 ANK2 MSANTD2 AREG COL16A1 PLIN2 ZNF586 EDRF1 C1QTNF3
HOXC10 TBL1XR1 COMP CDC45 SPON2 SLIT2 SLC29A1 GNG12 CASP8 MT1E LAMA3 PDLIM2 ADO LACTB2 PRRG1 EAPP COL4A2 FHOD1 SASH1 ALDH1A3 EFR3A FRY CFD CD36 FASTKD3
ST6GALNAC5 VPS28 EVA1B MRPS30 KLK6 TIMP1 POLG2 MMP2 PHTF2 PTP4A3 LAMB1 MRPL13 CRY1 NME7 SP3 NXN SHC1 SNRK ARHGEF40 GOLGA8A COL14A1 ALDH1A2 SOAT1 POLE2 ETNK1
ZNF468 PBK TPPP3 RAD51AP1 NOTCH2NLA CXCL14 PYROXD1 ANPEP NUP85 BMPR1A ECT2 TXNDC9 PGC GULP1 CXCL12 NGDN NIT1 ADRB2 CXCL2 PEG10 POLR3K NPTX2 CIT PDLIM4

Down-regulated or lower (249):
ABCG2, ACOX2, ACSS3, ACTN1, ADA2, ADAT1, ADM, AHCY, AIM2, AK4, AKR1A1, AKR1B10, AKR1C2, AKR1D1, ALCAM, ALDH5A1, ALOX5AP, AP1M2, APBB2, APOC2, AQP9, ATF3, ATP1A1, AUTS2, BAMBI,
BCAS3, BCL2A1, BEX1, BMP7, CA12, CA2, CACNA1A, CAMK2N1, CAP1, CAPG, CAST, CCNB1IP1, CCNG1, CD14, CD200, CD40, CD58, CD59, CDH1, CDH3, CDKN1A, CEACAM1, CEACAM6, CEBPB, CES1,
CHGB, CKB, CLCA4, CLCN3, CLTC, COCH, COG7, COL9A2, CRYBG1, CSDE1, CSF1, CSF2RA, CST1, CSTA, CTSB, CTSE, CTSS, CXCL10, CXCL11, CXCL13, CXCL9, CYB5A, CYBB, CYCS, DCTD,
DDX42, DEPP1, DHTKD1, DSP, DTNA, EIF3F, EIF5, ENO1, ENO2, ENTPD3, EPHX1, ERAP2, EZR, FBP1, FCGBP, FERMT1, FTH1, GALNT12, GCH1, GDI2, GPRC5A, GPX2, GPX3, GSTZ1, HACD1,
HLA-DQA1, HMGCS2, HPGD, HSD11B1, HSP90AA1, HSPB1, HSPD1, ID1, ID3, ID4, IDH1, IDO1, IGLL1, IL2RG, INSM1, IRF1, ITGA3, ITGB1BP1, ITGB4, IVNS1ABP, JAG1, JCHAIN, KCNN4, KCNQ1, KDM3A,
KLF2, KLF5, KLF9, KRT13, KRT5, KRT8, KYNU, LAMP3, LCP1, LITAF, LTA4H, LTF, LY75, MAP3K5, MARCKS, MBOAT2, MCTP1, MIF, MLPH, MMP1, MMP12, MSMO1, MYCL, NEBL, NFKB1,
NKX2-2, NOP53, NR4A2, PADI2, PBX3, PCSK1, PCYOX1, PDE8B, PDLIM1, PEBP1, PFKP, PGK1, PHACTR4, PIP5K1B, PLAC8, PLEKHB1, PLPP3, PNMA2, PON3, PPP2CB, PRDX4, PRKCA, PRKCH, PSMF1, RAB25,
RAB27A, RABGAP1, RAPGEF2, RASA1, RCAN1, REEP5, RELB, RHOB, RHOBTB3, RIOK3, RNASE6, RNASET2, RNF128, RPIA, RPN2, RPS5, RSL1D1, SCD, SCG2, SCN3A, SELL, SERPINA3, SERPINB1, SERPINB10, SET,
SH3BGRL, SH3YL1, SIK1, SLC14A1, SLC1A1, SLC25A6, SLC2A1, SLC39A8, SLC6A14, SLC7A11, SMC6, SNAP25, SNRPB, SORBS2, SPINT2, SPP1, SPRR3, SRC, SSR4, STEAP3, SYT11, TACSTD2, TAF10, TARBP1, TCEAL1,
TCEAL2, TCEAL4, TCIM, TENT5A, TLK2, TNFSF10, TNIP1, TOMM20, TOR1A, TOX, TPM4, TRAF3IP2, TRIB2, TSPAN13, TSPAN8, TTC3, TUBB2A, UCHL1, USP11, VLDLR, VPREB1, YWHAZ, ZFAND5, ZNF91
